Organism: Homo sapiens
Source: Harmonizome dataset Tahoe Therapeutics Tahoe 100M Perturbation Atlas
Set type: drug perturbation
Association: gene-drug perturbation associations by differential expression of gene following drug perturbation
Measurement: gene expression by RNA-seq

Increased expression (100):
- TXNIP (thioredoxin interacting protein)
- P4HA1 (prolyl 4-hydroxylase subunit alpha 1)
- RNF149 (ring finger protein 149)
- PTBP3 (polypyrimidine tract binding protein 3)
- GOLGA4 (golgin A4)
- GFPT1 (glutamine--fructose-6-phosphate transaminase 1)
- ZMYND8 (zinc finger MYND-type containing 8)
- RHOBTB3 (Rho related BTB domain containing 3)
- GOLGB1 (golgin B1)
- DSTN (destrin, actin depolymerizing factor)
- RPS6 (ribosomal protein S6)
- ESYT2 (extended synaptotagmin 2)
- GBE1 (1,4-alpha-glucan branching enzyme 1)
- ERRFI1 (ERBB receptor feedback inhibitor 1)
- NDRG1 (N-myc downstream regulated 1)
- BHLHE40 (basic helix-loop-helix family member e40)
- BCLAF1 (BCL2 associated transcription factor 1)
- TMPRSS4 (transmembrane serine protease 4)
- AHI1 (Abelson helper integration site 1)
- HSP90B1 (heat shock protein 90 beta family member 1)
- SUCO (SUN domain containing ossification factor)
- USP3 (ubiquitin specific peptidase 3)
- RNF145 (ring finger protein 145)
- MON2 (MON2 regulator of endosome-to-Golgi trafficking)
- PTEN (phosphatase and tensin homolog)
- ERO1A (endoplasmic reticulum oxidoreductase 1 alpha)
- MACC1 (MET transcriptional regulator MACC1)
- MXI1 (MAX interactor 1, dimerization protein)
- SBF2 (SET binding factor 2)
- NEDD9 (neural precursor cell expressed, developmentally down-regulated 9)
- RAB1A (RAB1A, member RAS oncogene family)
- GOLGA2 (golgin A2)
- MIS18BP1 (MIS18 binding protein 1)
- SEC24D (SEC24 homolog D, COPII component)
- SFXN1 (sideroflexin 1)
- ACBD3 (acyl-CoA binding domain containing 3)
- DIAPH3 (diaphanous related formin 3)
- PPP1CB (protein phosphatase 1 catalytic subunit beta)
- MKI67 (marker of proliferation Ki-67)
- STARD4 (StAR related lipid transfer domain containing 4)
- TMF1 (TATA element modulatory factor 1)
- AKAP9 (A-kinase anchoring protein 9)
- MAP3K2 (mitogen-activated protein kinase kinase kinase 2)
- KMT2E (lysine methyltransferase 2E (inactive))
- TM9SF3 (transmembrane 9 superfamily member 3)
- PDK3 (pyruvate dehydrogenase kinase 3)
- LCORL (ligand dependent nuclear receptor corepressor like)
- GORASP2 (golgi reassembly stacking protein 2)
- ZKSCAN1 (zinc finger with KRAB and SCAN domains 1)
- TTC3 (tetratricopeptide repeat domain 3)
- NAMPT (nicotinamide phosphoribosyltransferase)
- USP47 (ubiquitin specific peptidase 47)
- TMEM263 (transmembrane protein 263)
- SREBF2 (sterol regulatory element binding transcription factor 2)
- SEC31A (SEC31 homolog A, COPII component)
- PCK1 (phosphoenolpyruvate carboxykinase 1)
- MBNL2 (muscleblind like splicing regulator 2)
- CDCP1 (CUB domain containing protein 1)
- NIPSNAP2 (nipsnap homolog 2)
- GALNT3 (polypeptide N-acetylgalactosaminyltransferase 3)
- TMEM165 (transmembrane protein 165)
- CCDC186 (coiled-coil domain containing 186)
- MAP3K20 (mitogen-activated protein kinase kinase kinase 20)
- RLF (RLF zinc finger)
- FHIP1A (FHF complex subunit HOOK interacting protein 1A)
- ZNF395 (zinc finger protein 395)
- FTH1 (ferritin heavy chain 1)
- RPL21 (ribosomal protein L21)
- FANCI (FA complementation group I)
- FAM13A (family with sequence similarity 13 member A)
- GRAMD2B (GRAM domain containing 2B)
- XPNPEP1 (X-prolyl aminopeptidase 1)
- RARS1 (arginyl-tRNA synthetase 1)
- CENPF (centromere protein F)
- MBOAT2 (membrane bound glycerophospholipid O-acyltransferase 2)
- HELZ (helicase with zinc finger)
- MATR3 (matrin 3)
- COG6 (component of oligomeric golgi complex 6)
- KCTD3 (potassium channel tetramerization domain containing 3)
- WAC (WW domain containing adaptor with coiled-coil)
- ANAPC5 (anaphase promoting complex subunit 5)
- NEMF (nuclear export mediator factor)
- RIOK3 (RIO kinase 3)
- ALG11 (ALG11 alpha-1,2-mannosyltransferase)
- TMEM245 (transmembrane protein 245)
- DENND4C (DENN domain containing 4C)
- FNDC3A (fibronectin type III domain containing 3A)
- ARRDC3 (arrestin domain containing 3)
- ZDHHC20 (zDHHC palmitoyltransferase 20)
- CIRSR (corepressor of RBPJ and splicing regulator)
- RB1CC1 (RB1 inducible coiled-coil 1)
- ATP11B (ATPase phospholipid transporting 11B (putative))
- NUCB2 (nucleobindin 2)
- SLC31A1 (solute carrier family 31 member 1)
- CCNL1 (cyclin L1)
- GRK3 (G protein-coupled receptor kinase 3)
- YEATS2 (YEATS domain containing 2)
- TSC22D2 (TSC22 domain family member 2)
- CSTB (cystatin B)
- SAR1B (secretion associated Ras related GTPase 1B)

Decreased expression (100):
- RNF213 (ring finger protein 213)
- DNAJC15 (DnaJ heat shock protein family (Hsp40) member C15)
- EPSTI1 (epithelial stromal interaction 1)
- INTS6 (integrator complex subunit 6)
- LMO7 (LIM domain 7)
- CYP3A5 (cytochrome P450 family 3 subfamily A member 5)
- ANXA2 (annexin A2)
- UBC (ubiquitin C)
- RIGI (RNA sensor RIG-I)
- ARHGAP26 (Rho GTPase activating protein 26)
- MX1 (MX dynamin like GTPase 1)
- SP100 (SP100 nuclear body protein)
- GMDS (GDP-mannose 4,6-dehydratase)
- STAT1 (signal transducer and activator of transcription 1)
- CHST11 (carbohydrate sulfotransferase 11)
- PKM (pyruvate kinase M1/2)
- PARP14 (poly(ADP-ribose) polymerase family member 14)
- LRCH1 (leucine rich repeats and calponin homology domain containing 1)
- HCN1 (hyperpolarization activated cyclic nucleotide gated potassium channel 1)
- MX2 (MX dynamin like GTPase 2)
- EXT1 (exostosin glycosyltransferase 1)
- SPTBN1 (spectrin beta, non-erythrocytic 1)
- SMAD3 (SMAD family member 3)
- PRKCA (protein kinase C alpha)
- PERP (p53 apoptosis effector related to PMP22)
- VCL (vinculin)
- JUN (Jun proto-oncogene, AP-1 transcription factor subunit)
- STS (steroid sulfatase)
- ZSWIM6 (zinc finger SWIM-type containing 6)
- DDX60 (DExD/H-box helicase 60)
- CTNNA1 (catenin alpha 1)
- PLSCR2 (phospholipid scramblase 2)
- PLSCR1 (phospholipid scramblase 1)
- C6orf132 (chromosome 6 open reading frame 132)
- BTBD9 (BTB domain containing 9)
- SQSTM1 (sequestosome 1)
- ACTN4 (actinin alpha 4)
- ANKRD10 (ankyrin repeat domain 10)
- NFAT5 (nuclear factor of activated T cells 5)
- DDX60L (DExD/H-box 60 like)
- HSPA5 (heat shock protein family A (Hsp70) member 5)
- EPHB2 (EPH receptor B2)
- AKAP13 (A-kinase anchoring protein 13)
- RSAD2 (radical S-adenosyl methionine domain containing 2)
- TSC22D1 (TSC22 domain family member 1)
- MSI2 (musashi RNA binding protein 2)
- AHNAK (AHNAK nucleoprotein)
- LPP (LIM domain containing preferred translocation partner in lipoma)
- CATSPERB (catsper channel auxiliary subunit beta)
- MAP7 (microtubule associated protein 7)
- SLC12A2 (solute carrier family 12 member 2)
- RABGAP1L (RAB GTPase activating protein 1 like)
- RAB7A (RAB7A, member RAS oncogene family)
- EGR1 (early growth response 1)
- ITGA6 (integrin subunit alpha 6)
- IFIT3 (interferon induced protein with tetratricopeptide repeats 3)
- EFNB2 (ephrin B2)
- LCN2 (lipocalin 2)
- ELOF1 (elongation factor 1)
- TSHZ2 (teashirt zinc finger homeobox 2)
- MLPH (melanophilin)
- N4BP2L2 (NEDD4 binding protein 2 like 2)
- ZBTB20 (zinc finger and BTB domain containing 20)
- AREG (amphiregulin)
- SPATA13 (spermatogenesis associated 13)
- TJP1 (tight junction protein 1)
- MYH9 (myosin heavy chain 9)
- ASPH (aspartate beta-hydroxylase)
- ATP11A (ATPase phospholipid transporting 11A)
- TRIO (trio Rho guanine nucleotide exchange factor)
- SNTB1 (syntrophin beta 1)
- SYNE2 (spectrin repeat containing nuclear envelope protein 2)
- TPT1 (tumor protein, translationally-controlled 1)
- HNRNPA2B1 (heterogeneous nuclear ribonucleoprotein A2/B1)
- SETX (senataxin)
- STK24 (serine/threonine kinase 24)
- SHB (SH2 domain containing adaptor protein B)
- LAMA4 (laminin subunit alpha 4)
- MYO1E (myosin IE)
- ACTG1 (actin gamma 1)
- ETV6 (ETS variant transcription factor 6)
- ERBIN (erbb2 interacting protein)
- NABP1 (nucleic acid binding protein 1)
- RUNX1 (RUNX family transcription factor 1)
- PADI1 (peptidyl arginine deiminase 1)
- TNS4 (tensin 4)
- CTNND1 (catenin delta 1)
- EIF2AK2 (eukaryotic translation initiation factor 2 alpha kinase 2)
- CTBP2 (C-terminal binding protein 2)
- TRERF1 (transcriptional regulating factor 1)
- TMC5 (transmembrane channel like 5)
- DSCAM (DS cell adhesion molecule)
- IFI6 (interferon alpha inducible protein 6)
- NCKAP5 (NCK associated protein 5)
- TM4SF19 (transmembrane 4 L six family member 19)
- UBAP2 (ubiquitin associated protein 2)
- NPSR1 (neuropeptide S receptor 1)
- ERN1 (endoplasmic reticulum to nucleus signaling 1)
- MAML2 (mastermind like transcriptional coactivator 2)
- POF1B (POF1B actin binding protein)

Gene set: Procainamide (hydrochloride)_COLO 205
Procainamide (hydrochloride) perturbation in COLO 205 cell line (Tahoe Therapeutics)
